BRD-K64857848_-666_A375_6.0_h_10.0_um
Homo sapiens, Harmonizome dataset LINCS L1000 CMAP Signatures of Differentially Expressed Genes for Small Molecules

Set type: small molecule perturbation
Association: gene-small molecule associations by differential expression of gene following small molecule perturbation
Measurement: gene expression by L1000 assay

Increased expression (47):
- TXN (thioredoxin)
- ORM1 (orosomucoid 1)
- MAP1B (microtubule associated protein 1B)
- SELL (selectin L)
- CCDC85B (coiled-coil domain containing 85B)
- AGT (angiotensinogen)
- TUBA4A (tubulin alpha 4a)
- IL16 (interleukin 16)
- HSPA2 (heat shock protein family A (Hsp70) member 2)
- MT1X (metallothionein 1X)
- CHI3L1 (chitinase 3 like 1)
- CFD (complement factor D)
- EPAS1 (endothelial PAS domain protein 1)
- SPTBN1 (spectrin beta, non-erythrocytic 1)
- S100A9 (S100 calcium binding protein A9)
- PECAM1 (platelet and endothelial cell adhesion molecule 1)
- PEG3 (paternally expressed 3)
- TF (transferrin)
- SAT1 (spermidine/spermine N1-acetyltransferase 1)
- GFOD1 (Gfo/Idh/MocA-like oxidoreductase domain containing 1)
- CLU (clusterin)
- 1060P11.3
- ZBTB18 (zinc finger and BTB domain containing 18)
- EEF1D (eukaryotic translation elongation factor 1 delta)
- LPIN1 (lipin 1)
- EAF2 (ELL associated factor 2)
- HMGCS1 (3-hydroxy-3-methylglutaryl-CoA synthase 1)
- GSTM3 (glutathione S-transferase mu 3)
- ADH1B (alcohol dehydrogenase 1B (class I), beta polypeptide)
- VWA5A (von Willebrand factor A domain containing 5A)
- DAPK1 (death associated protein kinase 1)
- TUBA1A (tubulin alpha 1a)
- CRISPLD2 (cysteine rich secretory protein LCCL domain containing 2)
- DHCR24 (24-dehydrocholesterol reductase)
- MSMO1 (methylsterol monooxygenase 1)
- WASHC4 (WASH complex subunit 4)
- CYP1B1 (cytochrome P450 family 1 subfamily B member 1)
- IFI6 (interferon alpha inducible protein 6)
- NLRP2 (NLR family pyrin domain containing 2)
- RPL37A (ribosomal protein L37a)
- H2BC12 (H2B clustered histone 12)
- PPP1R3C (protein phosphatase 1 regulatory subunit 3C)
- MZB1 (marginal zone B and B1 cell specific protein)
- CDKN1A (cyclin dependent kinase inhibitor 1A)
- RPL38 (ribosomal protein L38)
- EIF1AY (eukaryotic translation initiation factor 1A Y-linked)
- ATP6V0E1 (ATPase H+ transporting V0 subunit e1)

Decreased expression (43):
- ANP32A (acidic nuclear phosphoprotein 32 family member A)
- BEX3 (brain expressed X-linked 3)
- CDKN2C (cyclin dependent kinase inhibitor 2C)
- CST1 (cystatin SN)
- DACH1 (dachshund family transcription factor 1)
- ECI2 (enoyl-CoA delta isomerase 2)
- ELOVL6 (ELOVL fatty acid elongase 6)
- FAM3C (FAM3 metabolism regulating signaling molecule C)
- GCLC (glutamate-cysteine ligase catalytic subunit)
- GDF15 (growth differentiation factor 15)
- GRIA2 (glutamate ionotropic receptor AMPA type subunit 2)
- GSAP (gamma-secretase activating protein)
- GULP1 (GULP PTB domain containing engulfment adaptor 1)
- H1-0 (H1.0 linker histone)
- HOXC6 (homeobox C6)
- IGFBP3 (insulin like growth factor binding protein 3)
- JADE2 (jade family PHD finger 2)
- LEF1 (lymphoid enhancer binding factor 1)
- MOK (MOK protein kinase)
- NRN1 (neuritin 1)
- PAM (peptidylglycine alpha-amidating monooxygenase)
- PDAP1 (PDGFA associated protein 1)
- PICALM (phosphatidylinositol binding clathrin assembly protein)
- PLAT (plasminogen activator, tissue type)
- PPARG (peroxisome proliferator activated receptor gamma)
- PRSS23 (serine protease 23)
- PSMB8 (proteasome 20S subunit beta 8)
- RAD23B (RAD23 nucleotide excision repair protein B)
- SEMA3C (semaphorin 3C)
- SERPINE2 (serpin family E member 2)
- SLC26A2 (solute carrier family 26 member 2)
- SPRY2 (sprouty RTK signaling antagonist 2)
- SRI (sorcin)
- TACSTD2 (tumor associated calcium signal transducer 2)
- TFPI2 (tissue factor pathway inhibitor 2)
- TIMP1 (TIMP metallopeptidase inhibitor 1)
- TLR4 (toll like receptor 4)
- TMEM176B (transmembrane protein 176B)
- TPBG (trophoblast glycoprotein)
- TWIST1 (twist family bHLH transcription factor 1)
- VCAM1 (vascular cell adhesion molecule 1)
- VCAN (versican)
- WNT5A (Wnt family member 5A)
